Gene set: AE-80-WH32_0.1uM
Species: Homo sapiens
Database: Harmonizome dataset NIBR DRUG-seq U2OS MoA Box Gene Expression Profiles
Description: Dose=0.1uM (Novartis)
Set type: drug perturbation
Association: gene-drug perturbation associations by differential expression of gene following drug perturbation
Measurement: gene expression by RNA-seq

Increased expression (4):
TMEM258, FAU, RNF181, PSMB3
